LJP008 PC3 24H-MK-1775-3.33
Homo sapiens, Enrichr library LINCS L1000 Chem Pert

Set type: genes differentially expressed after treatment with a drug or compound
Resource: https://clue.io/

Up-regulated or higher (28):
- ANXA3 (annexin A3)
- AOPEP (aminopeptidase O (putative))
- ASS1 (argininosuccinate synthase 1)
- BAMBI (BMP and activin membrane bound inhibitor)
- BCL3 (BCL3 transcription coactivator)
- BEX1 (brain expressed X-linked 1)
- BPHL (biphenyl hydrolase like)
- C1QB (complement C1q B chain)
- CHI3L2 (chitinase 3 like 2)
- COCH (cochlin)
- COL9A3 (collagen type IX alpha 3 chain)
- CXCL13 (C-X-C motif chemokine ligand 13)
- CXCL9 (C-X-C motif chemokine ligand 9)
- FGL2 (fibrinogen like 2)
- H1-2 (H1.2 linker histone, cluster member)
- H2AC6 (H2A clustered histone 6)
- H2BC12 (H2B clustered histone 12)
- H2BC12L (H2B clustered histone 12 like)
- H2BC5 (H2B clustered histone 5)
- HLA-DPA1 (major histocompatibility complex, class II, DP alpha 1)
- HLA-DQA1 (major histocompatibility complex, class II, DQ alpha 1)
- INHBB (inhibin subunit beta B)
- ITM2A (integral membrane protein 2A)
- NEFL (neurofilament light chain)
- PTX3 (pentraxin 3)
- REEP1 (receptor accessory protein 1)
- RELB (RELB proto-oncogene, NF-kB subunit)
- TFF1 (trefoil factor 1)

Down-regulated or lower (42):
- ACSL4 (acyl-CoA synthetase long chain family member 4)
- AK4 (adenylate kinase 4)
- AKR1B10 (aldo-keto reductase family 1 member B10)
- AKR1C1 (aldo-keto reductase family 1 member C1)
- AKR1C2 (aldo-keto reductase family 1 member C2)
- ALCAM (activated leukocyte cell adhesion molecule)
- ALDH1A3 (aldehyde dehydrogenase 1 family member A3)
- BMP2 (bone morphogenetic protein 2)
- CADM1 (cell adhesion molecule 1)
- CAMK2N1 (calcium/calmodulin dependent protein kinase II inhibitor 1)
- CDC42 (cell division cycle 42)
- CDH1 (cadherin 1)
- CDK1 (cyclin dependent kinase 1)
- CPA3 (carboxypeptidase A3)
- CTSH (cathepsin H)
- DEFB1 (defensin beta 1)
- ENO2 (enolase 2)
- EPCAM (epithelial cell adhesion molecule)
- FBLN1 (fibulin 1)
- GRIA2 (glutamate ionotropic receptor AMPA type subunit 2)
- KANK1 (KN motif and ankyrin repeat domains 1)
- KRT19 (keratin 19)
- MAP4K4 (mitogen-activated protein kinase kinase kinase kinase 4)
- MBP (myelin basic protein)
- MDFIC (MyoD family inhibitor domain containing)
- NQO1 (NAD(P)H quinone dehydrogenase 1)
- PAPSS1 (3'-phosphoadenosine 5'-phosphosulfate synthase 1)
- PERP (p53 apoptosis effector related to PMP22)
- PLPP3 (phospholipid phosphatase 3)
- RAB25 (RAB25, member RAS oncogene family)
- RCAN1 (regulator of calcineurin 1)
- SCARB2 (scavenger receptor class B member 2)
- SEPTIN11 (septin 11)
- SFN (stratifin)
- SFTPA2 (surfactant protein A2)
- SFTPB (surfactant protein B)
- SPINK1 (serine peptidase inhibitor Kazal type 1)
- SPP1 (secreted phosphoprotein 1)
- TPD52 (tumor protein D52)
- TPSAB1 (tryptase alpha/beta 1)
- UBE2C (ubiquitin conjugating enzyme E2 C)
- WSB1 (WD repeat and SOCS box containing 1)
